Ncoa3 (DataSet_11_194)
Mus musculus, KnockTF

Method: differential expression after knockdown or knockout of a transcription factor or cofactor; direction is not given

Most changed genes, in the source's order (500):
Lefty2, Svop, Fgfbp1, Anxa3, Lefty1, Ms4a10, Igf2, Anxa2, Gadd45g, Myl4, Krt42, Sfrp1, Tpm1, Krt17, Cfp, Ddah1, Emp3, Cldn6, Hspb8, Sct, Napsa, Klf6, Fam13c, Glipr2, Krt19,
Dcxr, Slc40a1, Stmn2, Tcl1, Slc27a2, Lgals1, Got1l1, Serpinb6c, Nkx6-3, Tacstd2, Scarf2, Vim, Htra1, Zyx, H19, Ltb4r1, Slc5a5, Tnfrsf12a, Serpine2, Ahnak, Gpr83, Gpx3, Pon2, Serpinh1, Vwa5a,
Atp2a3, Flnc, Klf7, Ddit4l, Irs2, Pdlim4, Tekt1, Slc30a2, Amotl1, Sema4a, Gli2, Acta2, Carhsp1, Hyal1, Efs, Pgc, Sp5, Cdx2, Ddit4, Calb2, Rhbdf1, Krt8, Sparc, Fcgrt, Ccnd2,
Aldh3a1, Csrp1, Ctnnal1, Krt18, Slamf9, Itgb7, Sox11, Crip2, Itga3, Ca2, Lamb3, Mt1, Pdlim2, Tubb6, Cryab, Prph, Zmat3, Tpm4, Cd80, Eras, Sfn, Prnp, Reep3, Fgfr2, Pycr2,
Pcolce2, Phlda1, Kdelr3, Dgka, Nudt18, Cyp2b23, Nphs1, Pla2g10, Slc27a3, Klhl26, Pepf, Slc38a5, Serping1, Dusp8, Mbnl2, Folr1, Mdm2, Insm1, Sulf1, Aprt, Vgll3, Rev1, Mmrn2, Nptx2, Id1,
Gdf1, Plk3, Commd3, Efna5, Ptp4a3, Pla2g1b, Gfpt2, Ssbp3, Limch1, Dnmt3l, Ccno, Fst, Hes6, Porcn, Amotl2, Myh9, Rbms1, Dars1, Col4a2, Fat1, Bgn, 1500009L16Rik, Gls2, Arl4c, Pdlim1,
Cd59a, Gtsf1l, Zfhx3, Hopx, Tmem63b, Acta1, Nfatc4, Snai3, Adrb2, Nckap1l, Slc1a4, Nsmaf, Edn1, Phc2, S100a6, Rpp25, Itpk1, Sftpd, Rb1, Fbxw17, Myadm, Gata3, Grip1, Ptprv, Id2,
Bbc3, Gpc3, Rab11fip5, Pik3r3, Nes, Cul7, Cd276, Crmp1, Tagln3, Plac8, Rhob, Ddit3, Plk2, Acaa1a, Hap1, Tax1bp3, Etl4, Zscan4c, Enc1, Anxa5, Arl6ip5, Slc29a3, Susd4, Itm2a, Gli3,
Acot1, Arl8a, Jun, Eps8l2, Cplx1, Mtch1, Tmsb4x, Hmox1, Ilk, Herpud1, Smpdl3b, Fkbp10, Synm, Aplp1, Tek, Apaf1, Cyba, Itgb4, Fgf17, Rprm, Plekhm1, Aard, Krt7, Traf4, Tgm2,
Phlda3, Parva, Fkbp11, Ptpn14, Mapt, Rragd, Bscl2, Agpat4, Actn3, Pabir2, Cpz, Pgm2, Cln6, Chrnb1, Cobl, Amfr, Arhgap21, Slco4a1, Dtx1, Wnt7b, Rnf19a, Mvp, Notch3, Ppard, Notch4,
Bmp4, Arhgdib, Ripk4, Mybl2, Myo1f, Peg3, Nudt11, Gja1, Col4a1, Tbx4, Ptk7, Chrna9, Bcl2l11, Slc35b4, Tmem39a, Qprt, Pomt2, Slc7a7, Cd63, Lrrc34, C1qtnf9, Abcb1b, Slc38a2, Lrrc41, Kctd1,
Rin1, Pcsk6, Clcnkb, Tuba4a, Mcam, 2410137M14Rik, Flot2, Otx2, Bmp1, Bdh2, Alox5, Cul4b, Cox7a1, Phf3, Rassf1, Ttc28, Ehd1, Ccng1, Lrrc51, Pard6g, Ets1, Fabp3, Scd1, Cdkn1c, Dusp4,
Fxyd4, Cdkn1a, Bcas1, Garnl3, Phlda2, Endod1, Ahi1, Pkp2, Srgap2, Trp53inp1, Unc5b, Zfp750, Slc12a8, Plod2, Irf2, Fam110b, Kctd10, Rap2a, Pou3f1, Gstp2, Pitpnm2, Reep5, Fbxo36, Myl6, Acss1,
Gpn3, Itpr3, Gprc5b, Rtn1, Tulp4, Shroom2, Man2a1, Plekha1, Fstl1, Dusp1, Rhou, Ercc5, Thoc6, Cd151, Timp1, Slc2a1, Nuak1, Ly75, Pcyox1l, Wwc2, Rgs12, Trp53i11, Tst, Itsn2, Pik3r1,
Ccdc3, Nfkbid, Acsl1, Trio, Senp3, Iqgap1, B4galnt4, Gprc5a, Sox21, Tmem108, Tcf15, Arid3a, Lxn, Rbm4, Samd9l, Tmprss2, Man2b1, Flna, Fam162a, Skap2, Hsdl1, St14, Spsb1, Nkx2-2, Slc32a1,
Clic1, Dapk3, Dyrk1b, Fbxw7, Slc7a3, Dusp16, Hs3st3b1, Ephx1, Bbx, Vps36, Sccpdh, Slc25a17, S100a11, Prr7, Igfbp2, Nras, Asb8, Gsto1, Junb, Creb3, Scand1, Robo4, Zfyve21, Dlk2, Snx16,
Tuba1a, Tuft1, Chd7, Igf2bp2, Mep1b, Tdrd7, Cdc23, Sertad1, Mras, 2200002D01Rik, Ddr1, Shmt1, Ndn, Foxa3, Ctdspl, Limk2, Myh10, Dtx3l, Cdh13, Nfe2, Prtg, Cryl1, Angptl4, Slc45a4, Sephs2,
Polk, Sox4, Eng, Nos3, Has2, Lrrc3, Slc29a1, Plat, Mxd4, AF067061, Nanog, Ptprf, Ext1, Aqp3, Igsf21, Ptp4a1, Gcat, Fmnl2, Tcfl5, Klk10, Ltap1, Hspg2, Inppl1, Pdcd6ip, Stard3nl,
Cpne2, Ramp3, Egr1, Rtn3, Trp53bp1, Dlg5, S100a1, Cxcl16, Vwf, Bcl2l1, Kcnk5, Rims2, Ier3, Tpd52, Moxd1, Bcar1, Aldh4a1, Bnip2, Mobp, Sort1, Rab21, Pkia, Kbtbd2, Efemp2, Col9a2,
Nrcam, Abhd4, 1700030C10Rik, Prss8, Exoc6b, Sec24b, Vax2, Cdc42ep5, Rassf3, Stmn3, Wdr77, Lims2, Scara5, Galnt1, Pcgf5, Zfp710, Itpka, Hp1bp3, Nhsl3, Coq2, Cenpt, Lasp1, Capzb, Bckdha, Nup210
